Gene set: etifenin-2477
Species: Homo sapiens
Database: Harmonizome dataset CMAP Signatures of Differentially Expressed Genes for Small Molecules
Set type: small molecule perturbation
Association: gene-small molecule associations by differential expression of gene following small molecule perturbation
Measurement: gene expression by microarray

Increased expression (100):
- ABL2 (ABL proto-oncogene 2, non-receptor tyrosine kinase)
- ACTA1 (actin alpha 1, skeletal muscle)
- ADORA1 (adenosine A1 receptor)
- AFF2 (ALF transcription elongation factor 2)
- AGAP2 (ArfGAP with GTPase domain, ankyrin repeat and PH domain 2)
- ANKEF1 (ankyrin repeat and EF-hand domain containing 1)
- ATAT1 (alpha tubulin acetyltransferase 1)
- BMP7 (bone morphogenetic protein 7)
- BTN2A3P (butyrophilin subfamily 2 member A3, pseudogene)
- C1QTNF1 (C1q and TNF related 1)
- CCSER2 (coiled-coil serine rich protein 2)
- CD8B (CD8 subunit beta)
- CDC42 (cell division cycle 42)
- CDON (cell adhesion associated, oncogene regulated)
- CLMN (calmin)
- CNPY4 (canopy FGF signaling regulator 4)
- COQ8B (coenzyme Q8B)
- CRABP2 (cellular retinoic acid binding protein 2)
- CREM (cAMP responsive element modulator)
- CRYGD (crystallin gamma D)
- CTAG2 (cancer/testis antigen 2)
- DLGAP4 (DLG associated protein 4)
- EPB41L4A (erythrocyte membrane protein band 4.1 like 4A)
- EPHA5 (EPH receptor A5)
- EPN1 (epsin 1)
- FBXO2 (F-box protein 2)
- FER (FER tyrosine kinase)
- FLOT1 (flotillin 1)
- FZD4 (frizzled class receptor 4)
- GAA (alpha glucosidase)
- GK2 (glycerol kinase 2)
- GRHL2 (grainyhead like transcription factor 2)
- GSK3A (glycogen synthase kinase 3 alpha)
- GUCY2F (guanylate cyclase 2F, retinal)
- GZMK (granzyme K)
- HDLBP (high density lipoprotein binding protein)
- HOXA6 (homeobox A6)
- HTR1E (5-hydroxytryptamine receptor 1E)
- IGF1R (insulin like growth factor 1 receptor)
- IGHM (immunoglobulin heavy constant mu)
- IHH (Indian hedgehog signaling molecule)
- INHBA (inhibin subunit beta A)
- KCTD2 (potassium channel tetramerization domain containing 2)
- KIT (KIT proto-oncogene, receptor tyrosine kinase)
- KLHL36 (kelch like family member 36)
- LTBP2 (latent transforming growth factor beta binding protein 2)
- MAP4 (microtubule associated protein 4)
- MAPK8IP3 (mitogen-activated protein kinase 8 interacting protein 3)
- MEF2C (myocyte enhancer factor 2C)
- MPP3 (MAGUK p55 scaffold protein 3)
- MYOZ3 (myozenin 3)
- NCKIPSD (NCK interacting protein with SH3 domain)
- NCLN (nicalin)
- NEUROD4 (neuronal differentiation 4)
- NFKBIB (NFKB inhibitor beta)
- NPPA (natriuretic peptide A)
- NPY6RP (neuropeptide Y receptor Y6, pseudogene)
- OLFML2B (olfactomedin like 2B)
- PAIP2B (poly(A) binding protein interacting protein 2B)
- PCSK6 (proprotein convertase subtilisin/kexin type 6)
- PGLYRP4 (peptidoglycan recognition protein 4)
- PHLDB1 (pleckstrin homology like domain family B member 1)
- PIK3R4 (phosphoinositide-3-kinase regulatory subunit 4)
- PML (PML nuclear body scaffold)
- PPP2R2B (protein phosphatase 2 regulatory subunit Bbeta)
- PRKCE (protein kinase C epsilon)
- PTCRA (pre T cell antigen receptor alpha)
- RAB11B (RAB11B, member RAS oncogene family)
- RAB11FIP3 (RAB11 family interacting protein 3)
- RAMP1 (receptor activity modifying protein 1)
- RANBP1 (RAN binding protein 1)
- RASAL1 (RAS protein activator like 1)
- RDH5 (retinol dehydrogenase 5)
- REPS1 (RALBP1 associated Eps domain containing 1)
- RGS12 (regulator of G protein signaling 12)
- RTEL1 (regulator of telomere elongation helicase 1)
- SAA4 (serum amyloid A4, constitutive)
- SBNO2 (strawberry notch homolog 2)
- SEZ6L (seizure related 6 homolog like)
- SH3PXD2A (SH3 and PX domains 2A)
- SIGLEC7 (sialic acid binding Ig like lectin 7)
- SLC12A8 (solute carrier family 12 member 8)
- SLC34A2 (solute carrier family 34 member 2)
- SLC39A9 (solute carrier family 39 member 9)
- SLC49A3 (solute carrier family 49 member 3)
- SLCO2A1 (solute carrier organic anion transporter family member 2A1)
- SNAPC5 (small nuclear RNA activating complex polypeptide 5)
- SOCS2 (suppressor of cytokine signaling 2)
- SPDEF (SAM pointed domain containing ETS transcription factor)
- SSPN (sarcospan)
- TBC1D2 (TBC1 domain family member 2)
- TCP10L (t-complex 10 like)
- TCP11L1 (t-complex 11 like 1)
- TEF (TEF transcription factor, PAR bZIP family member)
- TLR5 (toll like receptor 5)
- TRPC6 (transient receptor potential cation channel subfamily C member 6)
- TUBG2 (tubulin gamma 2)
- USP5 (ubiquitin specific peptidase 5)
- ZFYVE9 (zinc finger FYVE-type containing 9)
- ZNF280A (zinc finger protein 280A)

Decreased expression (100):
- BIK (BCL2 interacting killer)
- GK3 (glycerol kinase 3)
- ANXA2P2 (annexin A2 pseudogene 2)
- NABP1 (nucleic acid binding protein 1)
- PODXL2 (podocalyxin like 2)
- GRIP2 (glutamate receptor interacting protein 2)
- TEDC2 (tubulin epsilon and delta complex 2)
- AIPL1 (AIP like 1 HSP90 co-chaperone)
- TMC7 (transmembrane channel like 7)
- ZNF225 (zinc finger protein 225)
- GNL3LP1 (G protein nucleolar 3 like pseudogene 1)
- LYPLA2P1 (LYPLA2 pseudogene 1)
- APBB1IP (amyloid beta precursor protein binding family B member 1 interacting protein)
- ME3 (malic enzyme 3)
- RAB33A (RAB33A, member RAS oncogene family)
- GNB1L (G protein subunit beta 1 like)
- TSC22D4 (TSC22 domain family member 4)
- ASH1L (ASH1 like histone lysine methyltransferase)
- GALK1 (galactokinase 1)
- DNAJA4 (DnaJ heat shock protein family (Hsp40) member A4)
- TRPV2 (transient receptor potential cation channel subfamily V member 2)
- CRISPLD2 (cysteine rich secretory protein LCCL domain containing 2)
- MRAS (muscle RAS oncogene homolog)
- CLCN2 (chloride voltage-gated channel 2)
- DOCK4 (dedicator of cytokinesis 4)
- SLC7A2 (solute carrier family 7 member 2)
- TSPAN32 (tetraspanin 32)
- ATOSB (atos homolog B)
- ATG16L1 (autophagy related 16 like 1)
- FKBP5 (FKBP prolyl isomerase 5)
- ZNF668 (zinc finger protein 668)
- AOPEP (aminopeptidase O (putative))
- LNPEP (leucyl and cystinyl aminopeptidase)
- ERN2 (endoplasmic reticulum to nucleus signaling 2)
- TSPAN13 (tetraspanin 13)
- NOL10 (nucleolar protein 10)
- PCYT2 (phosphate cytidylyltransferase 2, ethanolamine)
- NOD2 (nucleotide binding oligomerization domain containing 2)
- TEP1 (telomerase associated protein 1)
- HRH2 (histamine receptor H2)
- CHM (CHM Rab escort protein)
- APOBEC1 (apolipoprotein B mRNA editing enzyme catalytic subunit 1)
- QTRT1 (queuine tRNA-ribosyltransferase catalytic subunit 1)
- G0S2 (G0/G1 switch 2)
- RIN1 (Ras and Rab interactor 1)
- IL22 (interleukin 22)
- POLL (DNA polymerase lambda)
- ADGRE2 (adhesion G protein-coupled receptor E2)
- STIM1 (stromal interaction molecule 1)
- CDCP1 (CUB domain containing protein 1)
- BTBD8 (BTB domain containing 8)
- PMCH (pro-melanin concentrating hormone)
- IRS1 (insulin receptor substrate 1)
- MRPL52 (mitochondrial ribosomal protein L52)
- UPB1 (beta-ureidopropionase 1)
- VCPIP1 (valosin containing protein interacting protein 1)
- PGM3 (phosphoglucomutase 3)
- P2RY1 (purinergic receptor P2Y1)
- SLC66A1 (solute carrier family 66 member 1)
- SLC9A5 (solute carrier family 9 member A5)
- ICAM5 (intercellular adhesion molecule 5)
- ARL15 (ARF like GTPase 15)
- INO80D (INO80 complex subunit D)
- TIAM2 (TIAM Rac1 associated GEF 2)
- H1-4 (H1.4 linker histone, cluster member)
- PRRC1 (proline rich coiled-coil 1)
- AP5S1 (adaptor related protein complex 5 subunit sigma 1)
- TLR8 (toll like receptor 8)
- DRC9 (dynein regulatory complex subunit 9)
- KLHL28 (kelch like family member 28)
- TRIM25 (tripartite motif containing 25)
- MDM4 (MDM4 regulator of p53)
- CWF19L1 (CWF19 like cell cycle control factor 1)
- PHACTR1 (phosphatase and actin regulator 1)
- RABL6 (RAB, member RAS oncogene family like 6)
- RAP1GAP2 (RAP1 GTPase activating protein 2)
- DHRS3 (dehydrogenase/reductase 3)
- H3C2 (H3 clustered histone 2)
- SMPD2 (sphingomyelin phosphodiesterase 2)
- ABCC6 (ATP binding cassette subfamily C member 6)
- MINDY3 (MINDY lysine 48 deubiquitinase 3)
- NOCT (nocturnin)
- RTL10 (retrotransposon Gag like 10)
- CORT (cortistatin)
- KCTD7 (potassium channel tetramerization domain containing 7)
- MCTP2 (multiple C2 and transmembrane domain containing 2)
- MIR22HG (MIR22 host gene)
- ST8SIA4 (ST8 alpha-N-acetyl-neuraminide alpha-2,8-sialyltransferase 4)
- GNA13 (G protein subunit alpha 13)
- A1CF (APOBEC1 complementation factor)
- RAPGEFL1 (Rap guanine nucleotide exchange factor like 1)
- PCDHGB5 (protocadherin gamma subfamily B, 5)
- SURF2 (surfeit 2)
- AMDHD2 (amidohydrolase domain containing 2)
- PLCD1 (phospholipase C delta 1)
- ADAM15 (ADAM metallopeptidase domain 15)
- DOK5 (docking protein 5)
- SYNC (syncoilin, intermediate filament protein)
- SFT2D2 (SFT2 domain containing 2)
- MPZ (myelin protein zero)
